Gene set: Beta-Glucan Trained Tumor-Associated Monocytes GSE139451 1
Species: Mus musculus
Database: Enrichr library RNAseq Automatic GEO Signatures Mouse
Study: GSE139451
Set type: genes differentially expressed between conditions of a GEO RNA-seq study

Up-regulated or higher (250):
5730455P16Rik, 6820431F20Rik, Acnat1, Adam12, Adgrl2, Ahdc1, AI593442, Amn1, Amt, Ank2, Anks3, Anp32b, Aqp1, Arhgef40, Ash2l, Aspa, Aspm, Atrx, AU022252, Bcr, Bhlhe41, Bicd1, Bmp7, Brpf1, C130074G19Rik,
Cacna2d4, Cbx6, Ccdc50-ps, Ccn2, Ccne1, Cdh2, Cep135, Cep290, Cep57, Cep95, Cep97, Cfap251, Chic1, Cldn19, Cmtm4, Col18a1, Col4a2, Col4a3, Cpne8, Cracd, Crim1, Csmd2, Cspg5, Ctcfl, Cttnbp2,
Cux2, Cyp39a1, Dcaf6, Dcbld2, Dct, Ddx23, Dennd5b, Depp1, Dido1, Dlx6, Dnaja4, Dnm3, Dock9, Dpf1, Dusp6, Dzip1, Ebf1, Ecm2, Ednra, Eml1, Emsy, Ero1a, Esm1, Ezh2, Fam227a,
Ferry3, Ffar1, Fignl1, Fn3krp, Foxp2, Frmpd3, Fyco1, Fzd6, Gabra2, Gabrb1, Galntl6, Gfod2, GM10040, Gm11225, Gm11434, Gm12792, Gm13237, Gm13423, Gm14667, Gm15515, Gm15950, Gm19085, Gm20768, Gm29666, Gm5742,
Gm7993, Gm9443, Gm973, Gm9776, Gnaz, Golga4, Gpatch2, Gpihbp1, Grik2, Grik4, Gxylt2, H4c16, Hells, Heyl, Hnrnpr, Hnrnpu, Hook1, Hsf2, Ide, Igfbp3, Igfbp7, Igsf11, Iqcb1, Itpr1, Katnip,
Kcnq1, Klhdc10, Klhl31, Lgalsl, LHFP, Lrrcc1, Luc7l3, Mblac2, Mc1r, Mcc, Mettl28, Mfap3l, Micu3, Mindy2, Mmp14, Mn1, Mprip, Mpv17l, Mre11a, Mrgpre, Myo5a, Nanog, Nckap1, Nek2, Nes,
Nfia, Nherf2, Ninl, Nmrk2, Npas3, Ntrk3, Nuf2, Oscp1, Ovgp1, Pabpn1, Palld, Pam, Pax8, Pcdhb11, Pde11a, Pde6a, Pdk1, Pdlim7, Pecam1, Phf14, Plcb4, Plxna2, Plxna4, Pola2, Polg,
Ppfibp1, Ppm1g, Ppm1l, Prg4, Prkcg, Prr15, Prtg, Psip1, Ptprb, Rab34, Rab36, Rbm45, Rbm4b, Rccd1, Rfx7, Rgs3, Rmi2, Robo4, Rorc, RP23-221P20.2, RP23-296K6.1, Rpgrip1, Rpl28-ps2, Runx1t1, Sack1d,
Septin4, Sfxn4, Shank1, Shox2, Six1, Ska2, Slc18b1, Slc35f1, Slc6a1, Slitrk2, Slx1b, Spata7, Spint1, Spry2, Srpk1, Stk36, Stox2, Strbp, Synb, Tanc1, Thsd7a, Tm7sf3, Tmem161b, Tmem201, Tmem252,
Tmem47, Tmf1, Tmpo, Tpm1, Trim2, Trim6, Trmt13, Tulp2, Tulp3, Unc5c, Upf3b, Vangl1, Vangl2, Washc4, Wasl, Wipf3, Zan, Zbtb14, Zbtb20, Zbtb44, Zbtb45, Zfp260, Zfp318, Zfp345, Znrf3

Down-regulated or lower (250):
2310022A10Rik A430005L14Rik Abcc3 Abt1 Abtb2 Acadvl Aco1 Actg1 Actr1a Adgre1 Adgre5 Adora2a Adora2b AI837181 Ambra1 Ano6 Ap5s1 Apod Por Arg2 Atg14 Avpi1 Bag3 Batf Bcl10
Bcl2l11 Blvra Btnl2 C5ar1 Calm2 Cass4 Cbll1 Cbr2 Ccdc22 Ccl6 Ccl9 Cd14 Cd163 Cd164 Cd1d1 Cd37 Cd74 Cd80 Cd83 Cd96 Cdc42ep4 Cfp Cherp Clec10a Clec4a2
Clp1 Cnnm4 Coro1c Coro7 Cotl1 Cpt1a Crem Crip1 Csf1r Csf3 Cxcl1 Dazap2 Dctn3 Depdc7 Dhx38 Dpep1 Dpp3 Dpys Dtx2 Dusp14 Dusp3 Ecm1 Efemp1 Egr1 Elovl1
Elovl5 Emc1 Erap1 Ezr Fam110a Fam234a Fcgr2b Fcgrt Fermt3 Flii Flna Fpr2 Frmd4b Frrs1 Gas7 Gcsh Gdf3 Gm10163 Gm10359 Gm12671 Gm13436 GM14548 Gm15427 Gm15801 Gm7536
Gm8741 Gm8783 Gm9761 Gng10 Got1 Gpd2 Gpr132 Gpr35 Gpr65 Gpr84 Gprc5a Gprc5c Gzma H2-Aa H2-Eb1 Has1 Hbp1 Hcst Ifitm2 Il10 Il2rb Inpp5d Irf4 Ist1 Itgam
Itgb2 Kcnab2 Kctd10 Kctd11 Klf10 Laptm5 Lbr Lifr Lipg Litaf Lpar6 Lpin1 Lpxn Lysmd3 Lyz1 Mapk6 Mapre2 Med29 Med4 Mertk Mif4gd Mindy1 Mmp19 Mgat1 Mrc1
Msn Myo1c Naa60 Nceh1 Ncstn Necap2 Nfe2l2 Nfkbib Nhlrc3 Nlrp3 Myc Nrros Nsf Oser1 Papss2 Pcyt1a Pde4b Pdxk Phf23 Pigt Pik3ap1 Pira13 Pira2 Pirb Pkig
Pla2g15 Plaur Pld3 Plek Plekho2 Pltp Pno1 Pop7 Prep Psen1 Ptgs1 Pum1 Rab20 Rab31 Rab4b Rabgef1 Rbm22 Rilpl2 Rpl10-ps1 Rpl31-ps8 Rps13-ps2 Rps23-ps1 Rps4l Rps6-ps4 Rps7-ps3
Rpsa-ps10 Scamp2 Selenop Spic Sfxn3 Sgms1 Slc10a3 Slc11a1 Slc16a3 Slc29a1 Slc35e4 Slc38a2 Slc41a3 Slc49a4 Slc52a3 Slc75a1 Slc9a9 Slfn2 Xdh Stom Syngr2 Tbxas1 Tcp11l2 Tfip11 Tgif1
Ticam2 Tlr2 Tmem109 Tmem154 Tmem86a Tnf Tnfrsf1a Tob2 Trbc1 Trbc2 Trmt112-ps2 Trpv4 Ttc17 Tuba1c Tubb4a Tubb6 Uap1 Ubl3 Vps18 Vps37b Wdr74 Wnt11 Zbed6 Zfp748 Zfp87
